CPC004 HCC515 24H-fluvastatin-10.0
Homo sapiens, Enrichr library LINCS L1000 Chem Pert

Set type: genes differentially expressed after treatment with a drug or compound
Resource: https://clue.io/

Up-regulated or higher (80):
- IL16 (interleukin 16)
- CCND2 (cyclin D2)
- ATP6V0E1 (ATPase H+ transporting V0 subunit e1)
- PRNP (prion protein (Kanno blood group))
- CLASP2 (cytoplasmic linker associated protein 2)
- ZWINT (ZW10 interacting kinetochore protein)
- CCHCR1 (coiled-coil alpha-helical rod protein 1)
- MAB21L1 (mab-21 like 1)
- TRIM13 (tripartite motif containing 13)
- EI24 (EI24 autophagy associated transmembrane protein)
- CBLL1 (Cbl proto-oncogene like 1)
- CFLAR (CASP8 and FADD like apoptosis regulator)
- OLFML2B (olfactomedin like 2B)
- HSPH1 (heat shock protein family H (Hsp110) member 1)
- ABCB6 (ATP binding cassette subfamily B member 6 (LAN blood group))
- APBA1 (amyloid beta precursor protein binding family A member 1)
- TBC1D1 (TBC1 domain family member 1)
- TM4SF1 (transmembrane 4 L six family member 1)
- DUSP22 (dual specificity phosphatase 22)
- ELP4 (elongator acetyltransferase complex subunit 4)
- NOS3 (nitric oxide synthase 3)
- AP2S1 (adaptor related protein complex 2 subunit sigma 1)
- LOC100508797
- ADCYAP1 (adenylate cyclase activating polypeptide 1)
- BTBD2 (BTB domain containing 2)
- HAVCR1 (hepatitis A virus cellular receptor 1)
- POLG2 (DNA polymerase gamma 2, accessory subunit)
- RETREG2 (reticulophagy regulator family member 2)
- GOSR1 (golgi SNAP receptor complex member 1)
- GREB1 (growth regulating estrogen receptor binding 1)
- NSDHL (NAD(P) dependent 3-beta-hydroxysteroid dehydrogenase NSDHL)
- DST (dystonin)
- LINC03124 (long independently transcribed non-coding RNA 3124)
- INF2 (inverted formin 2)
- ACTL7A (actin like 7A)
- ELK4 (ETS transcription factor ELK4)
- ADCY2 (adenylate cyclase 2)
- ADCY9 (adenylate cyclase 9)
- ACAA2 (acetyl-CoA acyltransferase 2)
- NRF1 (nuclear respiratory factor 1)
- FUBP1 (far upstream element binding protein 1)
- GAPDH (glyceraldehyde-3-phosphate dehydrogenase)
- CACNG5 (calcium voltage-gated channel auxiliary subunit gamma 5)
- ING1 (inhibitor of growth family member 1)
- KLK8 (kallikrein related peptidase 8)
- CLCNKB (chloride voltage-gated channel Kb)
- HTRA1 (HtrA serine peptidase 1)
- FRS2 (fibroblast growth factor receptor substrate 2)
- GPR161 (G protein-coupled receptor 161)
- DSP (desmoplakin)
- CUL5 (cullin 5)
- JAK3 (Janus kinase 3)
- STK10 (serine/threonine kinase 10)
- CEBPD (CCAAT enhancer binding protein delta)
- CFH (complement factor H)
- CCDC25 (coiled-coil domain containing 25)
- CAPN9 (calpain 9)
- PPARG (peroxisome proliferator activated receptor gamma)
- TMEM97 (transmembrane protein 97)
- C1QA (complement C1q A chain)
- DNAJA2 (DnaJ heat shock protein family (Hsp40) member A2)
- GLP2R (glucagon like peptide 2 receptor)
- GABBR2 (gamma-aminobutyric acid type B receptor subunit 2)
- ADRA2B (adrenoceptor alpha 2B)
- LSM14A (LSM14A mRNA processing body assembly factor)
- TP53 (tumor protein p53)
- DTL (denticleless E3 ubiquitin protein ligase adapter)
- ALOX5AP (arachidonate 5-lipoxygenase activating protein)
- COPZ2 (coat protein complex I subunit zeta 2)
- ETV2 (ETS variant transcription factor 2)
- IGHM (immunoglobulin heavy constant mu)
- MARS1 (methionyl-tRNA synthetase 1)
- SYNE2 (spectrin repeat containing nuclear envelope protein 2)
- EDA (ectodysplasin A)
- SYNRG (synergin gamma)
- BMP7 (bone morphogenetic protein 7)
- CDK10 (cyclin dependent kinase 10)
- FN1 (fibronectin 1)
- RBPMS (RNA binding protein, mRNA processing factor)
- MELK (maternal embryonic leucine zipper kinase)

Down-regulated or lower (81):
ACO2 ACSBG1 ACTB ADCK2 ADGRA2 AGGF1 ALOX12 ALOX12B ANKHD1 ANKRD36BP2 AP3S2 APOA1 ARAP3 ARF1 ARL1 ASTN1 ATP6V1D ATP8B4 AURKA B4GALT7 BCL6 BHMT2 BMP2K CALU CAT
CCR2 CCR9 CCT8L2 CDC16 CDKN2D CENPM CES3 CHRNA4 CHST3 CNOT4 CRK DAXX DUSP3 EED EGFR EIF4EBP1 EPB41L1 FLJ42627 FOLH1 GABRG2 GATA3 GP9 GPX7 GUCY1A2 H2AC11
H2AC4 H2AC8 HLA-DMA IKBKE IL1B JMJD6 KDELR2 KIF14 LINC01565 LPGAT1 LSR MVB12B NENF NR1H2 OXA1L PIGB PLEKHH3 PRKACA PUF60 PXN RMC1 RPL39L SACK1E SCP2 SH3BP5
SLC37A4 SNCA TRAM2 TSPAN4 XBP1 ZNF862
